# Merbromin

Organism: Homo sapiens
Source: Enrichr library LINCS L1000 Chem Pert Consensus Sigs
Set type: genes differentially expressed after treatment with a drug or compound
Resource: https://maayanlab.cloud/sigcom-lincs/#/Download

Up-regulated or higher (246):
SLC46A3, RUBCNL, OLFML2A, IARS2, ATF3, ANPEP, HSPH1, ABCB1, QDPR, MICAL2, CCR1, PAH, FASTKD5, HSPA2, SFRP4, ALDH3B2, NAT1, GALNT6, TMEM268, TLR4, SCG2, CTTN, GCLM, CDH2, PCK2,
SLC7A11, SMC1A, ATP1A1, MTHFD1, BEX3, ALDH2, CYB561, ITGBL1, PAX8, NELL2, TBC1D8B, DLX2, CEBPG, SELENBP1, LTF, RARRES1, FABP5, PAWR, SPINT2, FMO5, SYBU, MMD, ABHD5, INHBA, CEMIP,
FAR2, FKBP1B, FBXO21, CFB, TCIRG1, UBQLN2, CHI3L1, SLC67A1, PCNA, PELI2, SH3YL1, LEF1, CCDC92, AGPAT5, AQP9, FRY, MAN2B1, GRAMD4, SULF1, COX6B1, SLC20A1, CSF3R, MOXD1, PDP1, HBEGF,
PAK1, ASPN, IL1RN, GK, TMEM204, ACSL5, NOX4, CYP24A1, APLP1, GREM1, LDLRAD4, PGGHG, CERK, AOPEP, HEPH, AKR1C3, CXCL5, DNAJA3, HMOX1, CBFB, GOLIM4, ENPP4, MTMR11, CTSH, TMEM147,
DACH1, SAT1, AHCY, CALHM2, CALB1, CST3, YME1L1, ELF4, TIMM9, PEA15, STXBP2, ALCAM, F3, ATP6V1B2, TCIM, ARHGEF3, CNIH1, CBLB, SST, STC2, FXYD3, SAMM50, CSTA, GAB2, SLC1A1,
CDKN2A, IFRD2, KCNE4, PLIN2, RBP1, PTP4A1, THBD, LUM, POMP, DDRGK1, NRGN, CLIC5, LTBP2, LILRA2, SCD, MFSD6, NOP56, RORA, MFHAS1, ALDH1A2, PPM1H, WT1, NDC1, CNIH3, MRPS30,
CA2, SPOCK2, COMP, RETREG1, GPI, PTGS2, DYNC1I1, ZWINT, FGF13, CXCL14, ST6GALNAC5, RFTN1, ANG, PI3, CXCL12, SYNJ2, SLC44A4, PTER, S100A8, GASK1B, NPY, DHCR24, MSLN, KCNJ2, KLF7,
MFAP5, S100P, S100A9, PTGES, ASAP2, POLR2I, HPCAL1, ALG8, THBS2, WFDC2, SLC39A14, CYBRD1, MSX1, EGR3, POPDC3, GCH1, ARF3, THBS1, CFI, CHST15, CDC25B, DIO1, HDGFL3, TIMP3, IKBKB,
PCK1, CACNA2D3, COL10A1, PPIF, AKAP11, SOX9, BBOX1, SLC5A6, CYP4F3, AKR7A2, STX1A, SLC16A1, MARCKSL1, GOT2, RGS2, DHCR7, SLC7A1, PLAT, FN1, CDKN1A, MAN1A1, BID, CD36, CERS6, IRAK3,
POR, TCN1, LAMP5, CPB1, ALDH3A2, ESR1, CHN2, SLC7A7, TAC1, ADAMTS1, IGFBP2, SHTN1, S100A12, ITPR3, ENO2, ETS2, MRPL57, TNFAIP3, NQO1, THAP12, UCP2

Down-regulated or lower (245):
A2M, ABHD17A, ACAN, ACTA1, ACTC1, ACTG2, ADGRA3, ADGRG6, AIM2, AMIGO2, AMOTL2, ANXA6, APOBEC3G, APOD, APPBP2, AREG, ARHGEF7, ARL4C, ASPH, ATP1A2, ATP6V0A4, BCHE, BMP5, BPGM, BPHL,
C1QA, C1QL1, CASK, CASP10, CAV2, CCNB2, CCNG2, CD38, CDA, CEACAM7, CEMIP2, CFH, CLCA4, CNOT2, COL15A1, COL9A3, COPS7A, CP, CPA3, CPM, CRYAB, CRYBG1, CST7, CTSS, CXCL13,
CYTL1, DAB2, DCT, DCX, DDAH1, DEFB1, DES, DHRS2, DHRS7, DIP2A, DLK1, DMD, EED, EFNA5, EFS, EIF5A, ELN, ENAH, EPB41L2, FAM114A1, FAM13A, FBLN1, FGFR1, FNBP1, FRZB,
FXYD1, FXYD2, FXYD6, GABRP, GALNT11, GBP2, GCNT3, GMPR, GNA11, GOLGA8H, GOLM1, GPM6B, GSTM3, GSTT1, HIP1R, HMG20B, HOPX, HSPA1A, HSPA8, HSPB8, ICAM1, IDO1, IFT20, IFT57, IGF2BP3,
IGSF3, INAVA, ITM2A, JCHAIN, KIF20A, KLHDC2, KLK3, KLRC3, KMT2A, KRT14, KRT15, KRT17, KRT5, KYNU, LDOC1, LIMCH1, LITAF, LPCAT1, LPIN1, MAMLD1, MCTP2, MFAP4, MGLL, MGP, MIA,
MXD4, MXI1, MXRA7, MYBL1, MYBPC1, MYCBP, NANOG, NCAPD3, NDFIP1, NES, NFATC3, NFIB, NFKBIB, NME5, NNMT, NOTCH2NLA, NR2F2, NT5C2, NTAN1, NXN, OLFM1, ORM1, P3H2, PAEP, PAPSS2,
PBX3, PCOLCE, PCOLCE2, PDE9A, PDGFRA, PDLIM3, PEG10, PEG3, PFN2, PHC1, PLA2G2A, PLAC8, PLEKHF1, PLP1, PLTP, POLG2, POU5F1B, PPIB, PPP1R3C, PRDX4, PRKD3, PRKX, PRL, PRPSAP1, PTCH1,
PTN, PTPN13, RAB27A, RAC2, RARRES2, RASL12, RBPMS, RHBDF1, RHOBTB3, RNF125, S100A2, SC5D, SCGB1A1, SCRG1, SCRN1, SELENOP, SERPINB5, SERPINB6, SFRP1, SFTPA2, SH3BGRL, SKP1, SLC35F2, SLC39A6, SLC4A4,
SLC6A8, SNX10, SOSTDC1, SOWAHC, SOX10, SPINK2, SPINK5, SPON2, SS18, SSX1, STAP1, STK17A, STUB1, STXBP1, SYNM, TAOK3, TARP, TAX1BP1, TENT5C, TFPI, TFPI2, TMEM45A, TMPRSS11E, TMT1A, TNFSF10,
TPSAB1, TPSB2, TRIM29, TRIO, TSPAN12, TTN, TUBB3, TXNIP, UGP2, VTCN1, WASHC4, WASHC5, WDR19, WFDC1, WWTR1, ZFC3H1, ZIC1, ZNF185, ZNF83, ZSCAN18
